CPC012 PC3 24H-BRD-K87909389-10.0
Homo sapiens, Enrichr library LINCS L1000 Chem Pert

Set type: genes differentially expressed after treatment with a drug or compound
Resource: https://clue.io/

Up-regulated or higher (148):
- ADARB1 (adenosine deaminase RNA specific B1)
- ADRA2B (adrenoceptor alpha 2B)
- AGER (advanced glycosylation end-product specific receptor)
- ANK1 (ankyrin 1)
- APOA1 (apolipoprotein A1)
- APOBEC3A (apolipoprotein B mRNA editing enzyme catalytic subunit 3A)
- APOBEC3B (apolipoprotein B mRNA editing enzyme catalytic subunit 3B)
- ARHGAP19 (Rho GTPase activating protein 19)
- ARHGAP22 (Rho GTPase activating protein 22)
- ATP2B1 (ATPase plasma membrane Ca2+ transporting 1)
- ATP8A2 (ATPase phospholipid transporting 8A2)
- ATXN2L (ataxin 2 like)
- BMP3 (bone morphogenetic protein 3)
- CALU (calumenin)
- CCNC (cyclin C)
- CCND2 (cyclin D2)
- CHML (CHM like Rab escort protein)
- COCH (cochlin)
- CYP1A2 (cytochrome P450 family 1 subfamily A member 2)
- CYP2R1 (cytochrome P450 family 2 subfamily R member 1)
- DCAF11 (DDB1 and CUL4 associated factor 11)
- DNAAF11 (dynein axonemal assembly factor 11)
- DNASE1L2 (deoxyribonuclease 1 like 2)
- DTNA (dystrobrevin alpha)
- DTX2 (deltex E3 ubiquitin ligase 2)
- EID1 (EP300 interacting inhibitor of differentiation 1)
- EIF4G3 (eukaryotic translation initiation factor 4 gamma 3)
- EPS15 (epidermal growth factor receptor pathway substrate 15)
- F3 (coagulation factor III, tissue factor)
- GRK6 (G protein-coupled receptor kinase 6)
- GRM5 (glutamate metabotropic receptor 5)
- HAVCR1 (hepatitis A virus cellular receptor 1)
- HBB (hemoglobin subunit beta)
- HIC2 (HIC ZBTB transcriptional repressor 2)
- HSPA1L (heat shock protein family A (Hsp70) member 1 like)
- HSPG2 (heparan sulfate proteoglycan 2)
- HUS1 (HUS1 checkpoint clamp component)
- IBTK (inhibitor of Bruton tyrosine kinase)
- IDH3A (isocitrate dehydrogenase (NAD(+)) 3 catalytic subunit alpha)
- IFNW1 (interferon omega 1)
- IGF2R (insulin like growth factor 2 receptor)
- IGFALS (insulin like growth factor binding protein acid labile subunit)
- IL17RC (interleukin 17 receptor C)
- INPP5D (inositol polyphosphate-5-phosphatase D)
- IQCH (IQ motif containing H)
- ITGBL1 (integrin subunit beta like 1)
- ITPK1 (inositol-tetrakisphosphate 1-kinase)
- JUN (Jun proto-oncogene, AP-1 transcription factor subunit)
- KCND3 (potassium voltage-gated channel subfamily D member 3)
- KCNJ12 (potassium inwardly rectifying channel subfamily J member 12)
- KCNJ3 (potassium inwardly rectifying channel subfamily J member 3)
- KDM4A (lysine demethylase 4A)
- KLK13 (kallikrein related peptidase 13)
- KRIT1 (KRIT1 ankyrin repeat containing)
- KRT5 (keratin 5)
- L1CAM (L1 cell adhesion molecule)
- LAIR2 (leukocyte associated immunoglobulin like receptor 2)
- LAMP2 (lysosome associated membrane protein 2)
- LASP1 (LIM and SH3 protein 1)
- LEPR (leptin receptor)
- LILRA6 (leukocyte immunoglobulin like receptor A6)
- LOC145678
- LOXL2 (lysyl oxidase like 2)
- LTBR (lymphotoxin beta receptor)
- LY75 (lymphocyte antigen 75)
- MAP2K2 (mitogen-activated protein kinase kinase 2)
- MAP4K1 (mitogen-activated protein kinase kinase kinase kinase 1)
- MAPRE3 (microtubule associated protein RP/EB family member 3)
- MARS1 (methionyl-tRNA synthetase 1)
- MEIS3P1 (Meis homeobox 3 pseudogene 1)
- MSX1 (msh homeobox 1)
- MT1G (metallothionein 1G)
- MTMR7 (myotubularin related protein 7)
- NBR1 (NBR1 autophagy cargo receptor)
- NCR3 (natural cytotoxicity triggering receptor 3)
- NEU2 (neuraminidase 2)
- NEUROD6 (neuronal differentiation 6)
- NOS2 (nitric oxide synthase 2)
- NOX1 (NADPH oxidase 1)
- NOX4 (NADPH oxidase 4)
- NOX5 (NADPH oxidase 5)
- NPAS1 (neuronal PAS domain protein 1)
- NPAS2 (neuronal PAS domain protein 2)
- NPHP4 (nephrocystin 4)
- NPHS1 (NPHS1 adhesion molecule, nephrin)
- NPR2 (natriuretic peptide receptor 2)
- NPY (neuropeptide Y)
- NR3C1 (nuclear receptor subfamily 3 group C member 1)
- NRF1 (nuclear respiratory factor 1)
- NRP1 (neuropilin 1)
- NRSN2 (neurensin 2)
- NRTN (neurturin)
- NRXN2 (neurexin 2)
- NRXN3 (neurexin 3)
- NTRK2 (neurotrophic receptor tyrosine kinase 2)
- OR10J1 (olfactory receptor family 10 subfamily J member 1)
- P2RY14 (purinergic receptor P2Y14)
- P2RY2 (purinergic receptor P2Y2)
- PAX4 (paired box 4)
- PBX1 (PBX homeobox 1)
- PKLR (pyruvate kinase L/R)
- PLCE1 (phospholipase C epsilon 1)
- PMEPA1 (prostate transmembrane protein, androgen induced 1)
- PNOC (prepronociceptin)
- POU3F2 (POU class 3 homeobox 2)
- PPFIBP2 (PPFIB scaffold protein 2)
- PPIA (peptidylprolyl isomerase A)
- PPIB (peptidylprolyl isomerase B)
- PPID (peptidylprolyl isomerase D)
- PRAMEF11 (PRAME family member 11)
- PRDM5 (PR/SET domain 5)
- PRDM9 (PR/SET domain 9)
- PRR14L (proline rich 14 like)
- PTMA (prothymosin alpha)
- PTPN13 (protein tyrosine phosphatase non-receptor type 13)
- QKI (QKI, KH domain containing RNA binding)
- RADX (RPA1 related single stranded DNA binding protein, X-linked)
- RBCK1 (RANBP2-type and C3HC4-type zinc finger containing 1)
- RBM42 (RNA binding motif protein 42)
- RENBP (renin binding protein)
- RETSAT (retinol saturase)
- RGS9 (regulator of G protein signaling 9)
- RPA1 (replication protein A1)
- RTN3 (reticulon 3)
- TAF6 (TATA-box binding protein associated factor 6)
- TALDO1 (transaldolase 1)
- TANC2 (tetratricopeptide repeat, ankyrin repeat and coiled-coil containing 2)
- TBXA2R (thromboxane A2 receptor)
- TCF12 (transcription factor 12)
- TCF3 (transcription factor 3)
- TEAD3 (TEA domain transcription factor 3)
- TGM2 (transglutaminase 2)
- TM4SF1 (transmembrane 4 L six family member 1)
- TM9SF1 (transmembrane 9 superfamily member 1)
- TMEM161A (transmembrane protein 161A)
- TPI1 (triosephosphate isomerase 1)
- UBAP2L (ubiquitin associated protein 2 like)
- ULK2 (unc-51 like autophagy activating kinase 2)
- WDR59 (WD repeat domain 59)
- WFDC8 (WAP four-disulfide core domain 8)
- WNT7A (Wnt family member 7A)
- WSB2 (WD repeat and SOCS box containing 2)
- WWC2 (WW and C2 domain containing 2)
- XK (X-linked Kx blood group antigen, Kell and VPS13A binding protein)
- YRDC (yrdC N6-threonylcarbamoyltransferase domain containing)
- ZBTB24 (zinc finger and BTB domain containing 24)
- ZFAND5 (zinc finger AN1-type containing 5)
- ZNF407 (zinc finger protein 407)

Down-regulated or lower (178):
HLTF, ESS2, ATP6V1D, EHMT1, TFDP1, ABCA5, IARS2, RHOV, ESRRA, HTR3B, TMCO1, GNPDA1, DDX19A, FAM13A, GALNT1, C8A, HROB, ARPC2, COPS7A, SH3BP5, AHNAK, GYS1, ETFA, FBXO11, CD59,
ASIC3, CAMK1G, DDX3X, HAND2, RBM6, PSMD2, SESN1, CES3, CLXN, ALX3, CCN2, CARMIL1, DNAJB4, HSPH1, ABCA6, TNFRSF21, FGF20, ZNF451, ZNF862, CAT, HEBP1, STAT3, NGRN, ABHD2, PARP1,
CIAO3, BSPRY, PAK6, RXYLT1, CREB3L1, AURKA, FTCD, TLE1, AP1M2, CCT8, CACNB1, ATG9A, EML3, METRN, DDR1, CCL18, AQP1, XYLB, CASP3, GNA12, PRR7, MAPKAPK2, HLF, FGFR2, AUP1,
ATP5MG, BTC, EEF1D, HS3ST1, ARPP19, LINC01565, COL11A2, DNAI2, BNC2, KLHL21, CROCC, CRY1, FNBP1, JMJD6, BBS4, FBXL6, ADAM10, YJU2, ACAT1, HIKESHI, DAXX, CALM1, ASB1, CD84, CDK14,
ANXA11, ADRA1A, ATXN7L1, BACE2, DIAPH1, ATPAF2, EIF2B3, CCL5, BNIP3L, SMIM8, GRB10, LINC00652, ATRN, AMACR, CD86, SKIC2, CCHCR1, APOBR, CFLAR, EXOC3, COASY, ARIH2, ARHGAP25, CXCR4, SCP2,
CTNNA1, ARID4B, ADD1, BAD, RECK, GRIN1, CHIC2, CNOT4, TIMP2, ANKRD36BP2, IGHM, SMNDC1, SLC25A14, ELF5, PRR15L, PSME2, DHRS2, CHD9, NREP, ALPK3, CYLD, HFE, BHLHE40, ZNF586, IFNA2,
DHRS9, DNALI1, HEG1, STAT5B, TCERG1, ADCY10, DUSP3, CFAP410, DOC2B, CENPC, B3GALT1, ABCF1, HOOK1, ACKR5, AKR1C1, HKDC1, MELK, SGCB, IQGAP1, FASTKD2, CEP83, FOXA2, ATF6, MYL9, C2,
LYRM1, EIF4E2, AP3S2
